BRD-A19037878_trichostatin A_SW948_6.0_h_10.0_um
Homo sapiens, Harmonizome dataset LINCS L1000 CMAP Signatures of Differentially Expressed Genes for Small Molecules

Set type: small molecule perturbation
Association: gene-small molecule associations by differential expression of gene following small molecule perturbation
Measurement: gene expression by L1000 assay

Increased expression (64):
HYOU1, HSPA2, CGA, HSPA1A, MT1F, FAM117A, CCNG2, 1060P11.3, DKK3, POSTN, GALC, OAT, TSPAN6, ARHGAP29, NR3C1, TPSAB1, MLF1, MT1E, P2RY14, PRKAR2B, FAM107A, OLFM1, SLC26A3, ADH1B, FOSB,
TSPAN13, UGT2B17, EFEMP1, PCDH9, SEMA6A, VWA5A, XYLT1, CRABP1, PCK1, LGMN, TKTL1, ABCA8, IFI6, ITPR1, H1-2, IGFBP5, LGALS1, SLC26A2, MAGEB2, TPSB2, AKAP12, CA4, SGPP1, CADM1, PEG3,
HLTF, SERPINI1, ITM2A, EGR1, RGS2, FLRT3, FOS, GNG11, ISG15, SRPX, SIK1, PLA2G15, PRAME, MT1M

Decreased expression (57):
SMAGP NFKBIA HNRNPAB TYMS SLC11A2 FHL2 LCN2 CDC25A IRAK1 SLC16A3 HBEGF SLC7A1 HMGA2 GABRP BMP4 MYC GPX2 SPARC APEX1 STAT6 ANP32B SOX4 LMNB1 FUS PGAM1
SYPL1 RCC1 TLCD3A S100A8 MARCKS HNRNPA1 DEK CDKN1B DCTD GABPB1 DDX39A NRIP1 MET CEACAM5 WDR82 SPR HNRNPD RAD23B GTF2IRD1 TSPAN8 KEAP1 TCERG1 ADORA2B PLK1 CSK
PHLDA1 TRIM14 CXCL1 ZNF706 HDGF FOSL1 PLPP2
